Gene list: AD-43-XJ59_1uM
Species: Homo sapiens
Database: Harmonizome dataset NIBR DRUG-seq U2OS MoA Box Gene Expression Profiles
Description: Dose=1uM, Lucerastat, Ceramide Glucosyltransferase Inhibitors targeting UGCG (Novartis, 501391)
Link: https://pubchem.ncbi.nlm.nih.gov/compound/501391
Set type: drug perturbation
Association: gene-drug perturbation associations by differential expression of gene following drug perturbation
Measurement: gene expression by RNA-seq

Increased expression (23):
- MYL2 (myosin light chain 2)
- GNG5 (G protein subunit gamma 5)
- RPS18 (ribosomal protein S18)
- RPS16 (ribosomal protein S16)
- RRP9 (ribosomal RNA processing 9, U3 small nucleolar RNA binding protein)
- RPL18A (ribosomal protein L18a)
- SRMS (src-related kinase lacking C-terminal regulatory tyrosine and N-terminal myristylation sites)
- WDR46 (WD repeat domain 46)
- RPS14 (ribosomal protein S14)
- UQCR10 (ubiquinol-cytochrome c reductase, complex III subunit X)
- EIF3G (eukaryotic translation initiation factor 3 subunit G)
- NDUFA3 (NADH:ubiquinone oxidoreductase subunit A3)
- EIF5AL1 (eukaryotic translation initiation factor 5A like 1)
- TLCD1 (TLC domain containing 1)
- APEH (acylaminoacyl-peptide hydrolase)
- RPL28 (ribosomal protein L28)
- BSG (basigin (Ok blood group))
- MAGED1 (MAGE family member D1)
- RPL15 (ribosomal protein L15)
- HNRNPH3 (heterogeneous nuclear ribonucleoprotein H3)
- ZNRD2 (zinc ribbon domain containing 2)
- SNRPB (small nuclear ribonucleoprotein polypeptides B and B1)
- KEAP1 (kelch like ECH associated protein 1)

Decreased expression (69):
USP21, RPL12, SYVN1, ORC5, RPL4, RNF141, RPS23, NBEAL1, FBXO11, RPL37, PEX2, PRIM1, RPS27A, RPS20, RPL23, JPT1, HMGA2, NEFL, BORCS7, RPL3, LPIN2, GNAS, SUCLG1, ST6GALNAC5, RSL24D1,
TCAIM, RPL27A, EIF3I, RPS17, YBX1, STMN1, CCT6A, RPL34, CALM1, PPRC1, RND3, SNRPC, TOMM7, DCLRE1B, STARD4, GTF3A, PFDN1, ATP5PF, PEBP1, HIGD1A, TELO2, HNRNPAB, URI1, RPS8, EIF1,
RANBP9, SLC30A3, MTCH1, TAF9, RPL11, ANXA4, SEC22A, SRSF5, AFDN, STN1, TMEM14B, ARHGEF10, STOML2, DHRS2, TARDBP, SAMD4A, CLPX, CMPK1, NDUFS1
